Organism: Mus musculus
Source: Enrichr library RNAseq Automatic GEO Signatures Mouse
Set type: genes differentially expressed between conditions of a GEO RNA-seq study

Up-regulated or higher (250):
Ttc38, Trdc, Ahcyl, Tmem267, Kcnd2, Grk6, Lamc3, Gm14403, Ppp1r10, Htatip2, Nox1, Sec23b, Adamts15, Ddx49, Or2m13, Cyp3a44, Unc93a, Cep131, Irs2, Ctnna2, Aacs, Rbm12b1, Gm9522, Gm4294, Cd14,
Rpl17-ps5, Gm9800, Tchh, GM21967, Agrn, BC021767, Baiap3, Ano6, Hnf4g, Pofut1, Sbk1, Abcc5, Elp3, Cmah, Zyg11a, Iglv2, Ppp2r2c, Pgap1, Grin3a, Ces1f, Arap1, Hdhd3, Arhgef11, Cyp2b10, Echdc2,
Spart, Ephb1, Lyplal1, Sv2a, Slc26a6, Fcsk, Tdg-ps, Cyp4f16, BC067074, Wdfy1, Taco1, Gm5739, Htra4, Gm14444, Anxa13, Kif27, Alad, Sprn, Ppm1h, Ppp1r36dn, Krtap5-5, Dnai7, Selenoo, Ttll2, Fam161a,
Zcchc3, Ccdc7b, Lrrc75b, Plk-ps1, Abca1, Atrn, Nlrx1, Gm2004, Patz1, Cpq, Treh, Zfp37, Gm14322, Gsta3, BC064078, Iba57, Ap4b1, Man1a2, Gdpd3, Elovl6, Gm11437, Pccb, Ighv1-69, 1110065P20Rik, Smc1a,
Clec2e, St6gal2, 1700007E05Rik, Shroom1, Gm9726, Zfp970, Tnnt2, Txndc11, B3glct, Klf11, Psmd1, Itga2, Acot6, Igkv3-12, Slfn10, Flywch1, Clcn2, Bend7, Bglap3, Lars1, Stac2, Ppp2r3d, Slfn4, 1700084J12Rik, Gal3st2b,
Slc13a1, Dtd2, Sema6b, Dnase1, Mtg1, Slc34a2, Ccl28, Pck1, Hacl1, Fam3c, Gm28051, Magi2, Fam3d, Dync2i1, Elmo3, Slfn9, Amigo3, Serpina1b, Sec14l2, Tgtp1, Brd8dc, Oplah, Acer1, Acox2, Hmbox1,
Glo1, Sprr2a3, Klrb1c, Pi16, 5730596B20Rik, Kirrel2, Sccpdh, P2rx4, Prkdc, Fibcd1, Frat1, Gpaa1, Gsr, Gm44223, Tcaf2, Acaa1b, Zfp809, Eif4ebp3, Mbd1, Tlr4, Nxf7, Gphn, Kcnh2, Ppp1r1a, Med16,
Xxylt1, Aldh1a7, Tmeff2, Exph5, Sh2d5, Nr2c2, Isx, Etfbkmt, Tmem44, Tmem245, Pgm2, Selenbp2, Abca7, 9030619P08Rik, Acot5, Rnasel, Tmod4, Gm14419, Kcnk3, Gm7638, Scn5a, Polr3g, Plxnb1, Abhd17a, Camk1g,
Enpp7, Zfp354a, Nadsyn1, Arhgef10l, Phyh, Nudcd3, Tdg-ps2, Cdh9, Cnksr3, Pink1, Hsf2bp, Nnt, G6pdx, Soat2, Nipsnap1, Aldh1a1, Cyp2d22, Gm15264, Eno3, Cyp4f15, Dhrs3, Cyp2j6, Alpi, Iqgap2, Aldh16a1,
Ceacam2, Iglc2, Gsdmd, Sppl2a, Sfxn5, Ipo5, Igkv4-63, Oprk1, Sgip1, Zfp873, Plg, Sec24d, Brinp2, Polr1a, Birc3, Aco1, Mt1, Rtn4r, Zfp110, Idh2, Cd59b, Htr3b, Aplp1, Dock3, Pcdh19

Down-regulated or lower (250):
Klra17, Ifitm3, Ttc4, Desi2, Smim10l1, Slc14a1, Irak3, Nfyb, Rnf215, Slc18a1, H2bc4, H3c10, Tmx1, Tfcp2l1, Ccng1, Ypel5, Gm12896, Pdgfb, Plcb1, Ccm2l, St3gal1, Fzd9, Me3, Dnajb3, Prdx6,
Defa35, Clca4a, Habp2, Sprr2a2, Cbx7, Stard3nl, Adcy8, Siglece, Ereg, Defa-ps16, Hccs, C4bp, Defa38, Gm15331, Chd9, Ighv13-2, Tubb2a, Defa17, Capza2, Flrt2, BC016579, Ccnc, Defa28, Tmx3, Fam177a,
Ppp2r2d, Gm15312, Pla2g12a, Cfl2, Gm14226, Tnfrsf12a, Areg, Dusp6, Orc4, Igkv4-68, Gprc5a, AW822252, Zfand2a, Zmat4, Ppp1r2, Defa33, Mob4, Chac2, Pcmtd1, Usp27x, Gm6882, Tnfrsf23, Igkv2-137, H2ac4, Ighv8-8,
Limk2, 9530068E07Rik, Tiam1, Agfg2, Mrps24, Defa21, Maff, RP23-402O17.1, Cep85, Vegfa, Tmem128, Slc30a1, Fgfbp3, Bhlha15, Capza1-ps1, Iglc1, Defa3, Clps, Gsdmc4, Wwtr1, Vmn2r-ps126, Gadd45a, H4c8, Islr2, Sprr2a1,
Defa-ps6, Defa-ps5, Rnf138, Slfn3, Vma21, Gnaz, Gimd1, Pde6a, Camk2b, Zfp820, Zfp433, Ighv1-50, Ifrd1, Gask1b, Usp33, Defa26, Tent5c, Ighv1-4, Cldn4, Defa34, Gjb4, Efna4, Npffr1, Ascl2, Defa22,
Defa43, Ghrl, Pwwp2b, Grip2, Srd5a2, Mmp20, Defa-ps8, Defa5, Defa41, Atf3, Igkv1-135, H4c17, Syt2, Zfp995, Pcnp, Smarcad1, Lypd8l, Adm, Adgre5, Igkv12-98, Slc25a25, Defa37, Skp1, Cldn23, Tmc7,
Pla2g2f, Cd24a, Gm28438, Fhl3, RP24-83E15.4, Adgre4, Tbc1d2, Tnfaip3, Defa23, Grpel2, Pnliprp2, Ifit1, Etnppl, Hao2, Sh3bgrl3, Tmem144, Ets2, Defa20, Rab9b, Wnt3, Creb5, Snapin, Defa40, Commd8, Srgap1,
Slx1b, Gm6170, Slc20a1, Defa29, Cfap74, St3gal6, Sypl1, Ighj1, Defa32, S100a16, H3c14, Gpatch3, Hspb1, Hmmr, Ranbp6, Scnm1, Pllp, S100a6, Ang4, Vmn2r98, Mptx2, Zfp729b, Tomm34, Cbx6, Tgtp2,
Zfp667, Tlr2, Pcdhga4, Defa24, H3c1, Grid2, Ide, Bhlhe40, Myadm, Rnf225, Nek7, Ccl20, Igkv6-15, Coq10b, Gm15515, Itln1, Leng8, Apobec3, Arl4a, Cript, Defa-ps18, Rnf2, Mmp3, Lbh, Fut4,
H2ac8, Samd5, Lars2, Ap1s2, Oasl1, Med7, Lysmd1, Utp14b, RP23-296K6.1, Fam222a, Mpzl2, Foxs1, Gm20775, Arl2bp, Hspb6, Gm12895, Gm29013, Vamp7, Klrb1b, Tex15, Paqr5, Ralgps1, AY761184, Tdg, Ly6e

Gene set: Smarcad1 Coordinates Immunity-Linked Si GSE127491 1
Study: GSE127491
